Organism: Homo sapiens
Source: Enrichr library LINCS L1000 Chem Pert
Set type: genes differentially expressed after treatment with a drug or compound
Resource: https://clue.io/

Up-regulated or higher (27):
- ACTL7A (actin like 7A)
- APBA1 (amyloid beta precursor protein binding family A member 1)
- CAPRIN1 (cell cycle associated protein 1)
- CCNB1 (cyclin B1)
- CEP104 (centrosomal protein 104)
- CEP85 (centrosomal protein 85)
- CUL9 (cullin 9)
- DKFZP434A062 (uncharacterized LOC26102)
- DTNA (dystrobrevin alpha)
- DTNB (dystrobrevin beta)
- HAVCR1 (hepatitis A virus cellular receptor 1)
- IFT122 (intraflagellar transport 122)
- INVS (inversin)
- IQCH (IQ motif containing H)
- KDM4C (lysine demethylase 4C)
- L1CAM (L1 cell adhesion molecule)
- LMO4 (LIM domain only 4)
- NR0B2 (nuclear receptor subfamily 0 group B member 2)
- PPID (peptidylprolyl isomerase D)
- PPP2R5D (protein phosphatase 2 regulatory subunit B'delta)
- PRKG1 (protein kinase cGMP-dependent 1)
- PTPN13 (protein tyrosine phosphatase non-receptor type 13)
- RNF34 (ring finger protein 34)
- TCF12 (transcription factor 12)
- TJP1 (tight junction protein 1)
- ULK2 (unc-51 like autophagy activating kinase 2)
- ZFAND5 (zinc finger AN1-type containing 5)

Down-regulated or lower (49):
ADRB2, APOE, ARHGAP33, ARHGAP35, BCLAF1, BRWD1, CASP2, CBFA2T2, CD6, CIRBP, CLCN7, COPS8, CTNNA1, CTTN, CYP2R1, DBP, DCAF17, DDX19A, EN1, EPB41L1, ERG, ETS2, FBRS, GFI1B, HADHB,
HMBS, INPP1, LSR, MINDY1, MMP1, MNAT1, SMARCA4, TSPAN6, ZNF783, ZNF787, ZNF79, ZNF839, ZNHIT1, ZNHIT2, ZNHIT3, ZNHIT6, ZNRF4, ZP2, ZPBP, ZRSR2, ZSCAN12, ZSCAN16, ZYX, ZZEF1

Gene list: CPC019 MCF7 24H-BRD-K08777248-10.0
